Organism: Homo sapiens
Source: Harmonizome dataset Carcinogenome Chemical Perturbation Carcinogenicity Signatures
Set type: small molecule perturbation
Association: gene-small molecule perturbation associations by differential expression of gene following small molecule perturbation
Measurement: gene expression by L1000 assay

Increased expression (30):
- CHMP6 (charged multivesicular body protein 6)
- LCN2 (lipocalin 2)
- HERC6 (HECT and RLD domain containing E3 ubiquitin protein ligase family member 6)
- ATP11B (ATPase phospholipid transporting 11B (putative))
- PNKP (polynucleotide kinase 3'-phosphatase)
- CDC45 (cell division cycle 45)
- DYNLT3 (dynein light chain Tctex-type 3)
- ABCC5 (ATP binding cassette subfamily C member 5)
- PPARG (peroxisome proliferator activated receptor gamma)
- CCL2 (C-C motif chemokine ligand 2)
- GSTZ1 (glutathione S-transferase zeta 1)
- EPHA3 (EPH receptor A3)
- PRR15L (proline rich 15 like)
- ADAM10 (ADAM metallopeptidase domain 10)
- TIAM1 (TIAM Rac1 associated GEF 1)
- IKZF1 (IKAROS family zinc finger 1)
- GPATCH8 (G-patch domain containing 8)
- CHEK2 (checkpoint kinase 2)
- MAP7 (microtubule associated protein 7)
- H2BC12 (H2B clustered histone 12)
- TIMM22 (translocase of inner mitochondrial membrane 22)
- CTTN (cortactin)
- IKBKE (inhibitor of nuclear factor kappa B kinase subunit epsilon)
- MAN1C1 (mannosidase alpha class 1C member 1)
- DCUN1D4 (defective in cullin neddylation 1 domain containing 4)
- ZNF318 (zinc finger protein 318)
- MMP10 (matrix metallopeptidase 10)
- LOC122526780 (uncharacterized LOC122526780)
- SFTPB (surfactant protein B)
- HLA-DRA (major histocompatibility complex, class II, DR alpha)

Decreased expression (32):
- DNAJA3 (DnaJ heat shock protein family (Hsp40) member A3)
- SLC7A5 (solute carrier family 7 member 5)
- DNM1L (dynamin 1L)
- IARS2 (isoleucyl-tRNA synthetase 2, mitochondrial)
- ISOC1 (isochorismatase domain containing 1)
- ZNF586 (zinc finger protein 586)
- LDHD (lactate dehydrogenase D)
- IDH1 (isocitrate dehydrogenase (NADP(+)) 1)
- TSPAN4 (tetraspanin 4)
- MAP4K4 (mitogen-activated protein kinase kinase kinase kinase 4)
- KDM3A (lysine demethylase 3A)
- MAPK13 (mitogen-activated protein kinase 13)
- CHMP4B (charged multivesicular body protein 4B)
- TLR4 (toll like receptor 4)
- GNAS (GNAS complex locus)
- SNX11 (sorting nexin 11)
- TLCD3A (TLC domain containing 3A)
- HMGCS1 (3-hydroxy-3-methylglutaryl-CoA synthase 1)
- ERGIC2 (ERGIC and golgi 2)
- YARS2 (tyrosyl-tRNA synthetase 2)
- ALOX15B (arachidonate 15-lipoxygenase type B)
- MGRN1 (mahogunin ring finger 1)
- ZNF500 (zinc finger protein 500)
- ITGB1BP1 (integrin subunit beta 1 binding protein 1)
- PDXDC1 (pyridoxal dependent decarboxylase domain containing 1)
- TMEM147 (transmembrane protein 147)
- HMOX2 (heme oxygenase 2)
- BRINP2 (BMP/retinoic acid inducible neural specific 2)
- ABL1 (ABL proto-oncogene 1, non-receptor tyrosine kinase)
- PDHX (pyruvate dehydrogenase complex component X)
- CASP7 (caspase 7)
- FGD1 (FYVE, RhoGEF and PH domain containing 1)

Gene set: CRCGN010_HEPG2_24H:H04
methenamine 4.97 um perturbation at 24 h in HEPG2 (Carcinogenome)
